# MYC_Activation - 8 hours_GDS2025_725_mouse_Pancreatic islet beta cells

Organism: Mus musculus (genes given as human orthologs)
Source: Harmonizome dataset GEO Signatures of Differentially Expressed Genes for Gene Perturbations
Set type: gene perturbation
Association: gene-gene associations by differential expression of gene A following perturbation of gene B
Measurement: gene expression by microarray

Increased expression (309):
ABCF2, ACVR2A, ADAM9, ADSL, ALAS2, AMACR, ANPEP, APBB1IP, AQR, ARG1, ARHGAP29, ARHGDIG, ASNSD1, ATF3, ATP6AP1, ATP6V0E1, BABAM1, BCAP29, BCAP31, BCAT2, BMPR1B, BRCA1, BRCA2, BZW2, C1GALT1C1,
C3, CA14, CBX7, CCDC88A, CCL13, CD2, CD72, CDC6, CDC7, CDCA7, CDH6, CDK1, CDT1, CEBPB, CFLAR, CHI3L1, CHMP7, CINP, CKS1B, CLEC4D, CLIP2, CLPP, CLPS, CNOT1, COLGALT1,
CPA3, CSDE1, CSF2RB, CTRB2, CUTA, CXCL2, CXCL3, CXCR2, CYB561, CYCS, CYP11A1, DBI, DEK, DMBT1, DMRTB1, DNAJC1, DNAJC17, DNAJC2, DOK2, DPPA4, DSG2, DTL, EBNA1BP2, ECI2, EEIG1,
EFTUD2, EIF1AX, EIF2S1, EIF3J, EIF4EBP1, ELOVL6, EMC2, ERH, ETAA1, FASLG, FASN, FBXL12, FBXW11, FEN1, FGF7, FNTB, FOXC1, FXYD3, G6PD, GART, GBA2, GCAT, GLI2, GMIP, GNA11,
GNL1, GPATCH2, GRK6, GSK3A, GUSB, HES6, HGD, HIPK1, HLTF, HNRNPR, HP, IER3, IFI30, IFRD2, IGFBP4, IL1RN, IL4R, IMP3, IPO5, IQGAP3, ISYNA1, ITIH3, JAG2, JARID2, JPT1,
KCNA3, KCNJ8, KGD4, LAMC1, LAS1L, LGALS3BP, LILRB4, LRG1, LRRFIP1, LSM7, MAD2L1, MAF1, MC3R, MCM2, MCM3, MCM4, MCM5, MDN1, MEA1, MED11, MFSD1, MKNK2, MME, MMP16, MRPL12,
MRPL16, MRPL51, MRPS15, MRPS26, MSH2, MXI1, MYOD1, MYZAP, NFIA, NGDN, NHP2, NKX3-2, NOP16, NOP58, NOS3, NPM1, NPM3, NRG3, NRTN, NT5DC2, NUDT1, NUDT19, NUP54, NUP85, ORC6,
PAK1IP1, PCNA, PDK1, PES1, PHB2, PHETA1, PHLDB1, PHTF2, PITPNM1, PLK4, PMM1, PNLIPRP1, PNO1, PNOC, POLR1B, PPARD, PPARGC1A, PPFIBP2, PRIM1, PRPF39, PRR15, PRSS1, PRSS2, PSAPL1, PSAT1,
PSMG2, PSPH, PTCD3, PTGES3, PTPN1, PTPN2, PTPRN2, PYCR2, RABEPK, RANBP1, RASA3, RBM3, RBM42, RC3H2, RCC1, REG1A, REG1B, REG3G, RNASE1, RNASEH2C, ROS1, RPA2, RPL24, RRP1B, RYR1,
SDC4, SET, SEZ6, SF3B5, SF3B6, SIT1, SIVA1, SIX2, SLA, SLC16A1, SLC22A5, SLC29A2, SLC35B2, SLC35G6, SLC37A4, SLC39A8, SLC4A7, SLC5A6, SLC6A15, SLFN12L, SMC2, SMC4, SMOC1, SNRPD1, SNRPD3,
SNU13, SOCS3, SOD2, SPPL2B, SSB, SSBP2, ST6GALNAC4, STK3, STRAP, STRN3, SUPV3L1, SYCN, TAF10, TBR1, TCERG1, TCF15, TCF19, TCF20, TCOF1, TEK, THOP1, TIMM23, TIMM8A, TIPIN, TKT,
TLX3, TMEM38B, TMEM97, TOM1L1, TOP2A, TOPBP1, TPST2, TPT1, TRIM25, TSPAN33, TSPAN4, TUBA1B, TUBA1C, TUSC2, TYSND1, UBE2T, UCHL5, UCK2, UHRF1, USP1, USP12, UTP4, VARS1, VDAC1, VDAC2,
VIP, WDHD1, WDR55, WDSUB1, XRCC1, ZBTB7A, ZIK1, ZNF692, ZNRF1

Decreased expression (174):
SNX27, CNGA2, NIT1, GPR37L1, IKZF2, PSMD11, TP53INP2, POLR1C, ITM2A, TNFRSF11A, TH, SLC22A23, FST, MRPL49, NIPSNAP2, DHX32, B2M, NEUROG3, LAG3, FOXD1, PSMB9, ATOH1, FOXN1, AKR7A2, GNPDA1,
PDIA6, INPP5J, LIMD1, MDFI, CIT, EIF5A, DENND4C, STRA6, ROMO1, DAB1, FAM151A, HMX1, CCL11, FHDC1, STX1A, PTPRN, STK36, OPN1SW, OPRM1, GDNF, RHO, NUP50, DHRS7, ADRA1B, UBA5,
MBP, TDRP, RXRB, FRZB, TACR1, COMMD7, MYOM1, IL13RA2, TM2D1, PHOX2B, SEPSECS, PARP8, FBXO15, CADPS, POLG, CYP2B6, MFAP4, DNASE1L2, MOS, PDX1, STX5, SLC27A3, CACNB3, CHL1, AOX1,
MYBPH, KAZALD1, PSPN, PAPSS2, AGL, RLIM, PSTPIP2, FASTKD5, ERO1B, IGFBP7, BLNK, FCGR1A, DNAJB2, ARL3, PHLDB2, PLD2, ABCD4, CCT2, TMEM229B, FABP4, ARID1A, AVPI1, PI4KA, NPAS1, RRH,
PPP1R1A, NCF1, PCSK1, NEFL, NNAT, COPZ2, TMPRSS2, HTATIP2, DCX, NCKAP1L, COCH, PTGDS, SOAT2, CD22, MARCHF6, FRMD5, TBCE, TWF2, IL6R, PRSS58, PROM1, CEBPA, TBC1D24, ECE1, PML,
RABGAP1L, PER2, SEC31A, GPD2, P2RX4, ELAVL2, CYP4V2, DAP, SOX18, TYR, HIGD1A, SH3BGRL3, GPSM3, SLC6A13, PIGS, DALRD3, PPM1B, CSNK2A1, GAD1, SYTL4, OPN1LW, MSRB1, INSRR, BMAL1, VPS37A,
SYPL1, IL1R1, PLA2G10, WDR26, PTPRF, CLCA1, ADAMTS1, HMX3, CYTIP, IL11, LOC728392, WSB2, GNB4, P2RX1, TTR, ADORA1, TMEM176A, CDKN2B, CYP3A7, FLCN, SLC2A2, ENO2, IFT20, PGRMC1

Study: GDS2025
Link: http://www.ncbi.nlm.nih.gov/geo/query/acc.cgi?acc=GDS2025
